Set: CPC014 PC3 24H-stk397047-10.0
Species: Homo sapiens
Database: Enrichr library LINCS L1000 Chem Pert
Set type: genes differentially expressed after treatment with a drug or compound
Resource: https://clue.io/

Up-regulated or higher (136):
- ABCA4 (ATP binding cassette subfamily A member 4)
- ADAM11 (ADAM metallopeptidase domain 11)
- ADCYAP1 (adenylate cyclase activating polypeptide 1)
- ADH5 (alcohol dehydrogenase 5 (class III), chi polypeptide)
- ADRA2B (adrenoceptor alpha 2B)
- AGFG2 (ArfGAP with FG repeats 2)
- AK2 (adenylate kinase 2)
- ANP32A (acidic nuclear phosphoprotein 32 family member A)
- AP2S1 (adaptor related protein complex 2 subunit sigma 1)
- APBA1 (amyloid beta precursor protein binding family A member 1)
- APOE (apolipoprotein E)
- ARHGAP19 (Rho GTPase activating protein 19)
- ARHGEF3 (Rho guanine nucleotide exchange factor 3)
- ARIH1 (ariadne RBR E3 ubiquitin protein ligase 1)
- ATOSB (atos homolog B)
- ATP11A (ATPase phospholipid transporting 11A)
- ATP1A1 (ATPase Na+/K+ transporting subunit alpha 1)
- ATP5F1D (ATP synthase F1 subunit delta)
- ATP6V0E1 (ATPase H+ transporting V0 subunit e1)
- ATXN2L (ataxin 2 like)
- AVEN (apoptosis and caspase activation inhibitor)
- BAP1 (BRCA1 associated deubiquitinase 1)
- BRD3OS (BRD3 opposite strand)
- C11orf71 (chromosome 11 open reading frame 71)
- CACNA1I (calcium voltage-gated channel subunit alpha1 I)
- CACNG4 (calcium voltage-gated channel auxiliary subunit gamma 4)
- CACNG5 (calcium voltage-gated channel auxiliary subunit gamma 5)
- CALM3 (calmodulin 3)
- CALU (calumenin)
- CAPRIN1 (cell cycle associated protein 1)
- CASP1 (caspase 1)
- CCDC144A (coiled-coil domain containing 144A)
- CCDC59 (coiled-coil domain containing 59)
- CCKBR (cholecystokinin B receptor)
- CCL25 (C-C motif chemokine ligand 25)
- CDC14A (cell division cycle 14A)
- CEP104 (centrosomal protein 104)
- CEP170 (centrosomal protein 170)
- CEP57 (centrosomal protein 57)
- CEP72 (centrosomal protein 72)
- CLCN4 (Cl-/H+ antiporter 4)
- CMAS (cytidine monophosphate N-acetylneuraminic acid synthetase)
- CNOT8 (CCR4-NOT transcription complex subunit 8)
- COX7C (cytochrome c oxidase subunit 7C)
- CPA2 (carboxypeptidase A2)
- CPD (carboxypeptidase D)
- CYP2R1 (cytochrome P450 family 2 subfamily R member 1)
- CYP51A1 (cytochrome P450 family 51 subfamily A member 1)
- DCAF11 (DDB1 and CUL4 associated factor 11)
- DICER1 (dicer 1, ribonuclease III)
- DMWD (DM1 locus, WD repeat containing)
- DTNA (dystrobrevin alpha)
- DVL1 (dishevelled segment polarity protein 1)
- EHD2 (EH domain containing 2)
- EIF3A (eukaryotic translation initiation factor 3 subunit A)
- EPOR (erythropoietin receptor)
- EPS15 (epidermal growth factor receptor pathway substrate 15)
- ERG (ETS transcription factor ERG)
- ESR1 (estrogen receptor 1)
- FAIM (Fas apoptotic inhibitory molecule)
- FBXL12 (F-box and leucine rich repeat protein 12)
- FCER1G (Fc epsilon receptor Ig)
- FLJ42627 (uncharacterized LOC645644)
- FOXC2 (forkhead box C2)
- GAPDH (glyceraldehyde-3-phosphate dehydrogenase)
- GPR107 (G protein-coupled receptor 107)
- HAVCR1 (hepatitis A virus cellular receptor 1)
- HEBP1 (heme binding protein 1)
- HLF (HLF transcription factor, PAR bZIP family member)
- HLTF (helicase like transcription factor)
- HNF4G (hepatocyte nuclear factor 4 gamma)
- HSP90B1 (heat shock protein 90 beta family member 1)
- HUNK (hormonally up-regulated Neu-associated kinase)
- IFI44L (interferon induced protein 44 like)
- INTS9 (integrator complex subunit 9)
- IRS4 (insulin receptor substrate 4)
- ITCH (itchy E3 ubiquitin protein ligase)
- ITPR1 (inositol 1,4,5-trisphosphate receptor type 1)
- JPT2 (Jupiter microtubule associated homolog 2)
- KAT7 (lysine acetyltransferase 7)
- KCNJ12 (potassium inwardly rectifying channel subfamily J member 12)
- KDM4A (lysine demethylase 4A)
- KHDRBS3 (KH RNA binding domain containing, signal transduction associated 3)
- KIF5C (kinesin family member 5C)
- LAMP2 (lysosome associated membrane protein 2)
- LDB3 (LIM domain binding 3)
- LMO4 (LIM domain only 4)
- LOXL2 (lysyl oxidase like 2)
- LY75 (lymphocyte antigen 75)
- MARS1 (methionyl-tRNA synthetase 1)
- MAU2 (MAU2 sister chromatid cohesion factor)
- MPIG6B (megakaryocyte and platelet inhibitory receptor G6b)
- NABP1 (nucleic acid binding protein 1)
- NEU2 (neuraminidase 2)
- NOX4 (NADPH oxidase 4)
- NPAS2 (neuronal PAS domain protein 2)
- NPEPL1 (aminopeptidase like 1)
- NPHP4 (nephrocystin 4)
- NPR2 (natriuretic peptide receptor 2)
- NPR3 (natriuretic peptide receptor 3)
- NPTN (neuroplastin)
- NR3C1 (nuclear receptor subfamily 3 group C member 1)
- NRP2 (neuropilin 2)
- NUP42 (nucleoporin 42)
- OGFRL1 (opioid growth factor receptor like 1)
- PAGR1 (PAXIP1 associated glutamate rich protein 1)
- PATJ (PATJ crumbs cell polarity complex component)
- PAX4 (paired box 4)
- PCGF2 (polycomb group ring finger 2)
- PDK3 (pyruvate dehydrogenase kinase 3)
- PIGF (phosphatidylinositol glycan anchor biosynthesis class F)
- PLCE1 (phospholipase C epsilon 1)
- PLS1 (plastin 1)
- PPCDC (phosphopantothenoylcysteine decarboxylase)
- PPFIBP2 (PPFIB scaffold protein 2)
- PPIL2 (peptidylprolyl isomerase like 2)
- PRCP (prolylcarboxypeptidase)
- PRY (PTPN13 like Y-linked)
- REEP4 (receptor accessory protein 4)
- REX1BD (required for excision 1-B domain containing)
- RPA1 (replication protein A1)
- RREB1 (ras responsive element binding protein 1)
- SHTN1 (shootin 1)
- SIGLEC8 (sialic acid binding Ig like lectin 8)
- SIRT3 (sirtuin 3)
- SLC14A2 (solute carrier family 14 member 2)
- SLC29A1 (solute carrier family 29 member 1 (Augustine blood group))
- SMNDC1 (survival motor neuron domain containing 1)
- SORBS3 (sorbin and SH3 domain containing 3)
- TLCD3A (TLC domain containing 3A)
- TM4SF1 (transmembrane 4 L six family member 1)
- TMEM97 (transmembrane protein 97)
- TRAPPC3 (trafficking protein particle complex subunit 3)
- UBE2C (ubiquitin conjugating enzyme E2 C)
- UBQLN2 (ubiquilin 2)
- ZC3H7B (zinc finger CCCH-type containing 7B)

Down-regulated or lower (79):
- ABCC3 (ATP binding cassette subfamily C member 3)
- ABCD1 (ATP binding cassette subfamily D member 1)
- ACAT1 (acetyl-CoA acetyltransferase 1)
- ADGRB3 (adhesion G protein-coupled receptor B3)
- AK2 (adenylate kinase 2)
- AKR1C1 (aldo-keto reductase family 1 member C1)
- APOC4 (apolipoprotein C4)
- ARL3 (ARF like GTPase 3)
- ASB1 (ankyrin repeat and SOCS box containing 1)
- ASGR2 (asialoglycoprotein receptor 2)
- ASS1 (argininosuccinate synthase 1)
- ATN1 (atrophin 1)
- ATP6V1D (ATPase H+ transporting V1 subunit D)
- ATP9A (ATPase phospholipid transporting 9A)
- ATXN7L1 (ataxin 7 like 1)
- B4GALT1 (beta-1,4-galactosyltransferase 1)
- BABAM2 (BRISC and BRCA1 A complex member 2)
- BCAT1 (branched chain amino acid transaminase 1)
- BHLHE40 (basic helix-loop-helix family member e40)
- BLCAP (BLCAP apoptosis inducing factor)
- BRCA2 (BRCA2 DNA repair associated)
- BRD4 (bromodomain containing 4)
- BTC (betacellulin)
- C2CD2 (C2 calcium dependent domain containing 2)
- CACNB1 (calcium voltage-gated channel auxiliary subunit beta 1)
- CALM1 (calmodulin 1)
- CALR (calreticulin)
- CAPNS1 (calpain small subunit 1)
- CAPRIN1 (cell cycle associated protein 1)
- CCL18 (C-C motif chemokine ligand 18)
- CCT3 (chaperonin containing TCP1 subunit 3)
- CD86 (CD86 molecule)
- CD8A (CD8 subunit alpha)
- CENPM (centromere protein M)
- CHIC2 (cysteine rich hydrophobic domain 2)
- CLDN18 (claudin 18)
- COG7 (component of oligomeric golgi complex 7)
- COPB2 (coat protein complex I subunit beta 2)
- CROCCP3 (CROCC pseudogene 3)
- CSTF1 (cleavage stimulation factor subunit 1)
- CYB5R4 (cytochrome b5 reductase 4)
- DDX19A (DEAD-box helicase 19A)
- DDX3X (DEAD-box helicase 3 X-linked)
- DEGS1 (delta 4-desaturase, sphingolipid 1)
- EED (embryonic ectoderm development)
- EID1 (EP300 interacting inhibitor of differentiation 1)
- EMC9 (ER membrane protein complex subunit 9)
- EPHB1 (EPH receptor B1)
- ETS2 (ETS proto-oncogene 2, transcription factor)
- EVA1B (eva-1 homolog B)
- FERMT2 (FERM domain containing kindlin 2)
- FGF2 (fibroblast growth factor 2)
- FH (fumarate hydratase)
- FXYD6 (FXYD domain containing ion transport regulator 6)
- GALR3 (galanin receptor 3)
- GFI1B (growth factor independent 1B transcriptional repressor)
- GHITM (growth hormone inducible transmembrane protein)
- GMIP (GEM interacting protein)
- GOLGA7 (golgin A7)
- HCN2 (hyperpolarization activated cyclic nucleotide gated potassium and sodium channel 2)
- HIKESHI (heat shock protein nuclear import factor hikeshi)
- HNRNPH2 (heterogeneous nuclear ribonucleoprotein H2)
- HNRNPH3 (heterogeneous nuclear ribonucleoprotein H3)
- JMJD6 (jumonji domain containing 6, arginine demethylase and lysine hydroxylase)
- LSR (lipolysis stimulated lipoprotein receptor)
- LYRM1 (LYR motif containing 1)
- MAPKAPK2 (MAPK activated protein kinase 2)
- NGRN (neugrin, neurite outgrowth associated)
- NUP133 (nucleoporin 133)
- OXCT1 (3-oxoacid CoA-transferase 1)
- PSME2 (proteasome activator subunit 2)
- PTK2 (protein tyrosine kinase 2)
- RAB27A (RAB27A, member RAS oncogene family)
- STAT5B (signal transducer and activator of transcription 5B)
- TIMELESS (timeless circadian regulator)
- TIMM17B (translocase of inner mitochondrial membrane 17B)
- TMCO1 (transmembrane and coiled-coil domains 1)
- TNFRSF4 (TNF receptor superfamily member 4)
- VCAN (versican)
